Organism: Homo sapiens
Source: Enrichr library LINCS L1000 CRISPR KO Consensus Sigs
Set type: genes differentially expressed after knockdown, knockout, mutation or overexpression of the named gene
Resource: https://maayanlab.cloud/sigcom-lincs/#/Download

Up-regulated or higher (242):
FKBP1B, TSPAN1, P4HA1, TNFRSF12A, S100P, ACP5, PLSCR3, ECM1, TMED9, CST1, CANT1, CLIC1, MGLL, PMAIP1, SPARC, PDIA3, OAS1, UBE2L6, CLPX, CRY1, AP2M1, TNIP1, IFIT1, CCN1, FSCN1,
UPP1, S100A2, ZNF165, CTDSPL, S100A7, LRRC15, IFITM1, SULT1C2, TUBB2A, MME, SELENOP, DSP, FSTL1, OAS2, CD59, ATF3, RHOB, PHLDA2, CRELD2, NRBF2, DHCR24, CALB1, CHN2, CNN3, IRF7,
KLK10, TMEM45A, DHCR7, MARCKS, VNN1, JAM3, MT2A, PTTG1IP, DSG2, P4HB, SERINC1, CADM1, MT1X, MX2, IFI6, ELL2, IFIH1, EGR1, SPINK1, F2RL1, COL5A2, CKB, ISG20, BCAT1, ARF4,
USP18, CAV2, TLR4, AK4, SCG2, DNAJB6, CYFIP2, BTG3, FN1, CDH1, SLC3A2, UCHL1, HERC5, CSRP2, GPM6B, THBS1, SNX11, RSAD2, F3, ITPR3, RASSF1, TMEM50A, ZNF395, CLEC2B, EREG,
FERMT2, RRAGD, MT1H, TNNT1, SQLE, DDIT3, LPXN, MRPL40, OASL, PI3, LBH, KDM3A, MYO1B, RPS26, LSS, BPHL, GADD45B, KCTD5, MXRA7, HMGCS1, OLFML2B, SERF2, IFI44L, IGFBP5, GALNT10,
IFI27, HSPA2, SERPINB2, FLG, PDGFC, RGS20, UBB, FGFBP1, TUBB6, RAB38, RIOK3, ERAP2, KRT1, MMD, ECI2, PMEPA1, OAS3, MAGT1, MYH9, GLO1, DHRS7, LDLR, INHBB, SYBU, TUBA1A,
TIMP3, HAL, CD52, ANXA1, JUN, BHLHE40, FADS2, UBE2J1, ALDH1A3, BIRC3, CRCT1, TRIM22, TARP, ARPP19, LCE2B, IL2RG, DCTN4, MEAF6, MSMO1, KLF6, DEFB1, CTH, KLK5, INHBA, MAP2K3,
XAF1, ID2, CALML5, DIAPH1, CYP51A1, JPT1, ARHGAP29, PLIN3, ARL6IP1, PCTP, SORBS3, AQP9, PLA1A, COL9A3, CGRRF1, IFI44, IFIT3, IER2, KRT2, CYCS, SDHB, NPRL2, CFDP1, PRUNE2, SNAI2,
CYP1A1, CD164, CTNNA1, AREG, ISG15, PHLDA1, TMEM255A, HILPDA, MMP9, STK10, TREM1, ODC1, FST, MT1F, BEX3, ENO1, EPCAM, MT1E, SAT1, SPON2, SGPP1, TUBB2B, CST6, PLS3, TOMM34,
PBX3, MRS2, NUPR1, AMD1, MT1G, COMP, MX1, JAG1, KLF10, CEACAM6, RORA, ZNF91, NVL, TCEAL9, HACD3, KLK7, MT1HL1

Down-regulated or lower (247):
ABCA3, ACADVL, ADCY2, AKR1C1, AKR1C2, AKR1C3, ALDH1A1, AMT, ANOS1, ANPEP, APMAP, AQP1, AQP3, ASPM, ATP1B1, BAG3, BAMBI, BMP4, BTG2, BUB1, C3, CACYBP, CADPS2, CAMSAP2, CBX5,
CCT3, CD38, CD46, CDC20, CDC42SE1, CDC7, CDKN1B, CENPE, CENPF, CEP350, CHEK2, CHGB, CHI3L1, CHPT1, CHRDL1, CHST1, CKS1B, CLK2, CLU, CNPY3, COL4A5, COL4A6, CPS1, CRABP1, CSF2RB,
CTSS, CXCL2, CXCL6, CXCL8, CXCL9, CYBA, CYP4B1, DEDD, DEPTOR, DNAJA3, DPAGT1, DPM3, EDEM3, EFR3A, EPN2, ERMP1, ESR1, FABP4, FAIM, FAM107A, FAM20B, FCER1A, FGFR2, FKBP4, FRY,
FRZB, FZD10, GALNT2, GAS1, GATA2, GOLGA8A, GPATCH2, GPD1L, HDAC4, HEATR1, HGF, HMG20B, HNMT, HNRNPA1, HSPA1A, HSPA4L, HSPA6, IARS2, IFT81, INPP4B, INTS3, IPO7, IPO9, IRAK3, IRF2,
IRS1, KANK1, KCNK1, KHDC4, KIF11, KIF14, KRT7, KYNU, LDOC1, LEF1, LMO3, LPGAT1, LRP2, LRP8, LTF, LXN, LYPLA1, LYST, LYZ, MAP3K5, MAP7, MAPK10, MAPKAPK5, MEST, MFHAS1,
MLLT3, MMP7, MNDA, MORC4, MRPL24, MRPL9, MS4A4A, MS4A6A, MTMR11, MUC5B, NBEA, NDNF, NDUFS2, NEFH, NEK2, NIT1, NNMT, NNT, NOTCH2NLA, NQO1, NR2F1, NRCAM, NUCKS1, OBSL1, OLFM1,
OPN3, OXA1L, PARP1, PBX1, PCCB, PDE4D, PDZRN3, PFKP, PKP4, PLBD1, PLCB1, PLCB4, PLXNB1, PMVK, POGK, POGZ, POLE2, PPA2, PPARG, PRKD3, PRRC2C, PSMB4, PTDSS1, PTGDS, PTGER4,
QPCT, RAB29, RFX5, RGS2, RNF115, RO60, S100A12, S100A8, S100A9, SAP30, SCCPDH, SCPEP1, SCUBE2, SELENBP1, SEMA3C, SERPINF1, SETDB1, SGK1, SIK1, SLC14A1, SLC27A6, SLC30A1, SLC38A1, SLIT2, SNCG,
SNRPE, SORL1, SPAG7, SRGN, STAU2, STON1, STUB1, SUSD4, SUV39H1, SYNM, TAF10, TARBP1, TBXA2R, TFAP2A, TFPI, TGFBI, TGM2, TIMM9, TMEM176B, TMEM243, TMEM70, TMT1A, TOR1AIP1, TP63, TPR,
TRAF5, TRIP6, TRPS1, TRRAP, TSPAN13, TXNDC9, UBAP2L, UBE2Q1, UCHL5, UCK2, UCP2, UFC1, UGT2B28, USP21, VCAM1, VPS72, WEE1, WNT5A, XK, ZC3H11A, ZNF423, ZNF692

Set: PIP5K1A
